3T3L1 Adenovirus Subtype E4-Orf1 GSE89621 1
Mus musculus, Enrichr library RNAseq Automatic GEO Signatures Mouse

Study: GSE89621
Set type: genes differentially expressed between conditions of a GEO RNA-seq study

Up-regulated or higher (250):
Scpep1, Matn2, Ier5, Shc1, Atp2a3, Spp1, Aldh3b1, Hycc1, Bicd2, Iffo2, Parvb, Chst1, Slc35e4, Rap2a, Sparc, Ccdc6, Myh11, Il1r1, Aspm, Flnb, Angptl2, Ccdc71l, Frk, Mapk7, Nxf1,
Pgp, Zbtb7a, Hmgcr, Ddr2, Ehd1, Ripk2, Cd44, Pde2a, Mid1ip1, Hmgcs1, Acbd3, Ier2, Lrrc8c, Grk5, Pdlim7, Wdr1, Ttl, Ammecr1l, Phf23, Bcat1, Ppp1r9a, Tsc22d3, Agpat4, Frmd4a, Trem2,
Ccne1, Adam23, Tmem263, Fmnl3, Dpt, Ghrh, Cndp2, Cpeb2, Lamc1, Usp6nl, Hspa12a, Egln3, Rmi1, Foxred2, Slc38a1, Ctxnd1, Tram2, Rhbdf1, Nab2, Ldb3, Clip2, Pdlim2, F2r, Dmkn, Srl,
Inka1, Caskin2, Wnt5a, Gdf5, Pcdh19, Cdkn2c, Layn, Treml1, Igf2bp1, Akap17b, Ajuba, Smad6, 1810055G02Rik, Fyn, Sned1, Specc1, Tagln2, Plec, Cdc42ep2, Fhl2, Apba1, Rab1a, Itga5, Klf4, Pelo,
Megf9, Fam110a, Rftn1, Ints6l, Ldlr, Phlda3, Ptgfrn, Serpinh1, Trim8, Anxa2, Sprtn, Bmp2k, Sh3tc2, Inpp4a, Col18a1, Jcad, Olr1, Rnd2, Ttll7, Rasl12, Asf1b, Apln, Pls3, Palld, Pprc1,
Zfp518b, Ier5l, Mideas, Tgfbr1, Actb, Thy1, Angpt4, Suco, Klhl25, Mapk6, Slc25a29, Capn6, Ly6a, Zbtb7c, Nde1, Numbl, Fam114a1, Ifngr2, Ahdc1, G0s2, Mvd, Gga2, Pdgfrb, Sertad2, Fscn1,
Mmp2, Slc26a2, Cbx4, Ptges, Ostc, Spry2, Eogt, St3gal5, Vasn, Lamb3, Fbxl14, Ppp1r15b, Hip1, Tiam1, Hps6, Foxs1, Nufip2, Sh3tc1, Rara, Nol4l, Zfp280b, Kcnab2, Ckap4, Fkbp5, Praf2,
Msrb3, Mmp28, Gask1b, Amotl2, Bco1, Vcl, Spry4, Filip1l, Fads3, Basp1, Serpinf1, Id3, Lima1, Cdc42ep4, Snai1, Pkp4, Mrgprf, Tspan9, Ca6, Armcx4, Pik3r3, Smtn, Bcorl1, Cnn2, Znfx1,
Adgrg1, Bcar1, Map2k3, Col5a1, Cdc25a, Pigm, Gpc4, Kctd5, Myo10, Dcun1d3, Micall2, Ahcyl2, Gopc, Sdc3, Arf2, Ak1, Hif1a, Lasp1, Gcc1, Arrdc4, Serpinb9b, Gm20775, Serpine1, Msx1, Vat1,
Septin9, Ehbp1l1, Podnl1, Cobll1, Angptl8, Lpar1, Stbd1, Plk1, Creb3l1, Rhoc, Mmp13, Rdh12, Tubb2a, Pla2g4a, Homer1, 6430571L13Rik, Zfp267, Septin5, Zfp574, Dhcr7, Csrnp2, Rab8b, Spsb1, Lmo7, Actg1

Down-regulated or lower (250):
Nipal1 Natd1 Trp53inp1 Pxmp2 Rin2 Rnf122 Impdh1 Zfp839 Anxa8 Acsm3 Rassf3 Map1lc3b Klhl24 Fgl1 Rbl2 Ibtk Rab44 Ttc33 Csad Nnmt Bcl2l11 Adcyap1r1 Il15ra Rad51d Specc1l
Foxo4 Mylip Bmal2 Adck5 Tmem94 Acad8 Nbr1 Zbtb16 Crls1 Zmpste24 Ltc4s Saa1 Btg1 Osbpl9 Slc27a1 Suclg2 Sema6d Gm10644 Colec12 Gm15280 Eif4a2 Trim66 Lrp6 Hsd17b10 Pde7b
Pik3ip1 Dipk1a Rab3gap1 Inpp1 Kctd6 Acat1 Plekhs1 Erc2 Shprh Fam13a Nhsl1 Smarcb1 Gas1 Rnf185 Zfp773 Auh Gvin2 Ubxn7 Zfyve1 Mmp11 Tgfb3 Cnst Cst3 Ehhadh Mtus1
Gbp3 Irs2 Apoc1 Slc6a6 Clk1 Ube2h Acad12 Nsmaf Cdon Gtf2b Uqcc3 Rgs2 Hbp1 Fmo1 Tcn2 Gpx1 Slc38a6 Fbxo31 Phyhd1 Ppargc1a Rnf167 Tlr4 Sun2 Ctps2 Selenop
Btnl7-ps RP24-560O24.2 Dhx40 Gm21970 Ccs Slc43a1 Fga Sbsn Adamts1 Sod3 Chst15 Fbxl3 Klhl2 N4bp2l1 Slc30a1 Gm14519 Cab39 Peg3 Rnf125 Stard13 Tbx6 Cfd Echdc2 Ubd Mccc2
Hsd17b11 Prpsap1 Grhl1 Igf1r Rgs3 Josd1 Psma5 Jag1 Asah1 Gbp11 Tcp11l2 Cyren Fmo5 Slc25a26 Ssh2 Pcdhgb4 Notch1 Rasa3 Acad11 Ugt1a1 Ldlrad4 Depp1 Mpdz Gm10384 Gchfr
Jade3 Med12 Fuca1 Dtx4 Ppm1k Arhgef18 Slc25a34 Gm14137 Slc12a2 Gm10638 Decr2 Phaf1 Pnpla7 Prxl2c Mesd Nnt Tmcc3 Ganc Cd14 Kyat3 Osbpl3 Aldh1l1 Apol6 Radil Hgd
Kctd20 Ldah Papss2 Ap5z1 Gprin3 Gcdh Mims1 Elane Ctdsp2-ps Ypel3 Ctdsp2 Fahd1 Zfp113 Klf15 Rnf38 Stat3 Flvcr1 Insig2 Ubxn1 Zmynd8 Coq8a Ugt1a6a Rnf128 Sidt2 Gm6311
Gadd45g Pnp Pde4b Nxpe4 Zfp36l1 Arel1 Gbp2 Ugt1a8 Hmga2 Khk Lims2 Bzw2 Pink1 Hipk3 Hjurp Slc22a15 Sugt1 Acad10 D630039A03Rik Adhfe1 Gadd45a Ptgfr Wdr45 Zfp972 Pde4d
Sp3 Hacl1 Ddt Nfs1 Pygl Siglec1 Vamp5 Slc15a2 Cers4 Ralgds Plekha5 Rnf144b Stom Fbxo32 C4b Fbxl6 Mc2r Cluh Crebrf Insr Ndrg2 Rps6ka5 Rad21 Pdk2 Col8a1
